# EIF2AK3

Organism: Homo sapiens
Source: Harmonizome dataset LINCS L1000 CMAP CRISPR Knockout Consensus Signatures
Set type: gene perturbation
Association: gene-gene associations by differential expression of gene A following perturbation of gene B
Measurement: gene expression by L1000 assay

eukaryotic translation initiation factor 2-alpha kinase 3. The protein encoded by this gene phosphorylates the alpha subunit of eukaryotic translation-initiation factor 2 (EIF2), leading to its inactivation, and thus to a rapid reduction of translational initiation and repression of global protein synthesis. It is a type I membrane protein located in the endoplasmic reticulum (ER), where it is induced by ER stress caused by malfolded proteins. Mutations in this gene are associated with Wolcott-Rallison syndrome. [provided by RefSeq, Jan 2010] (NCBI Entrez Gene Database, 9451)

Increased expression (250):
RPS4Y1, KDM5D, RNASE1, EIF1AY, HMGCS1, DEFB1, SST, CRYAB, CLEC3B, SERPINB2, KLK5, LCN2, CXCL8, DHRS7, AZGP1, SC5D, MXRA7, CFB, GPM6B, S100A9, DDX3Y, COX7A1, MAFB, CLEC2B, PLA2G2A,
TUBB2A, KRT14, AQP1, HSPA2, BTG3, ASS1, KLK10, CRABP2, LY96, KLK11, IFITM3, SPON1, S100A8, NUPR1, KLK8, GPRC5B, ZIC1, SLPI, PIP, EIF5A, VSIG4, CCDC86, BEX4, CCL4, MSMO1,
TMEM100, C1QB, KLK7, C1QA, OXA1L, MT1E, DCN, GPX3, A2M, SUPV3L1, F3, TNNT1, KRT6A, PTPRZ1, DAAM2, LTF, FABP4, KRT5, MAF, CYB5A, RAB38, S100A2, SLC43A3, CLCA2, EGR3,
TFAP2C, EPHX1, HSPA1A, CST6, SPRR1B, POLR2D, KRT23, ACTA1, EGR1, NXN, NPY, STK10, KAZN, ATF3, MMP10, KRT6B, CCND2, NOP10, GSTA4, GPR137B, DHCR24, PLK2, CXCL1, LYVE1, GJA1,
CADM1, AK1, CPM, GNA11, SPR, KRT16, PLVAP, TRIM29, H1-2, RNF167, FN1, PDZK1IP1, RUNX3, FCGBP, SOWAHC, FGF13, CD36, CYP4B1, REEP1, GPC4, NEFH, ARMCX2, IFITM1, STEAP1, DNAJB1,
GARS1, TXNDC9, STXBP6, AKR1B1, AHNAK2, DPT, IFI6, LPAR6, IFITM2, SPRY1, CYB5R1, PMP22, ADH1B, HMOX1, IL1RN, GADD45A, MAGI2, COG2, SYNM, SH3BGR, MB, SLC7A8, ALDH1A3, CCN5, CASP10,
ANG, PKP1, PLP1, PRMT5, TYRP1, KLHL41, COX7B, NPEPL1, AGT, DDIT3, DHRS9, AKR1C2, SPARCL1, CRCT1, PPL, IQGAP2, MYO5A, JPT1, LY6G6C, ZBED2, ACP5, GABRE, RGCC, RYR1, KLHL21,
KHDRBS3, KLF6, CHRDL1, CSGALNACT1, TMSB15A, CD99, COLEC12, TIMM8B, TNNC2, TCEAL9, PSMA7, PON2, ALOX15B, LEPROT, PPP1R1A, MT1X, NGDN, TWIST1, TMEM45A, ALOX5AP, NBL1, HIGD1A, PPP1R15A, HOXD1, MX1,
SNAI2, AOX1, SERPINB7, CRK, EFNA1, ARPP19, TSPAN15, MRPL40, SPRR1A, MBL2, S100A7, RSL1D1, IFI27, RTN2, FOLR2, CCL20, SLIRP, LGALS1, CPE, POLR2J, DDR2, NPC2, FOSL2, EVI2A, NEU1,
REEP5, MXRA5, RNF144A, FABP3, CDH5, PARP2, CHI3L1, TIMP2, SELENOP, CALML5, UPP1, PON3, IL24, S100A14, CD163, CLTB, NR4A2, DSG1, FOSB, HSPA6, SGCB, DERL2, COL11A1, STAB1, NDUFB7

Decreased expression (250):
XIC, PTK2, AMIGO2, SMC1A, SPINT2, TESC, UGDH, PLS1, ACSL5, TSEN2, MARCKSL1, CTSZ, SORL1, TRIB3, CIAO3, PLCB4, DCPH1, ENPP2, PBX1, MANSC1, LY75, GALNT7, HNRNPA3, MYBL1, PWP1,
POSTN, IKBKE, PPBP, AKAP7, TFF1, CEP55, ECT2, TBL1X, AGR2, ESR1, CD200, GCH1, EPCAM, LTBP1, ARID4B, MAP3K5, SLC3A1, ABCC3, FBP1, MMP12, SERPINA1, CDKN2A, BASP1, SLC37A4, MSLN,
PLOD2, PLEKHF2, KRT8, PTP4A2, ERAP2, LTB, KCNN4, GUCY2C, ALDH5A1, PLCB1, LGALS2, TRAF5, UXT, KIF11, ATP13A3, MAP7, VPS13C, TFEC, PXMP2, BNIP3L, HLA-DOB, CDKN1B, RMND1, PPP1R12A, CXCL13,
SH3YL1, DDAH1, CDC42EP3, CEACAM5, HEPH, DHFR, BDNF, SLC5A6, NEDD9, ALCAM, LSR, VEGFA, UGCG, CDK14, GNAQ, NR2F6, TMEM176A, SEL1L3, MTCL1, CCL19, S100P, TLK2, ZBTB18, DMD, PTCH1,
NEK2, NUP153, DCK, C2CD5, TSC22D1, ZNF107, SLC35A5, WEE1, P4HTM, BCLAF1, SH3BGRL, CEACAM7, GEM, ANP32E, SLC25A13, IGSF6, CXCL9, CANT1, FUBP1, PF4, ABCC4, MBOAT7, GPRC5A, IL2RG, AOC1,
RNASE2, NR1H3, ADORA2B, TRAPPC2, DYNLT3, TFF3, CRLF1, PKP2, RUFY3, NDC80, DNAJC10, RGS13, EFEMP1, LMNB1, ADAM12, VCAN, CCNB1, CTSB, RAD23B, DRAM1, HIP1, YEATS4, SRC, PAPSS1, LY6E,
HDAC6, INSIG1, PJA2, ZDHHC17, COL6A3, KRT18, PTGDS, TYMS, TRH, COL5A2, TPI1, ATG3, SYNJ2, GATA6, EDRF1, PAWR, ADRA2A, VWA8, APOBEC3B, ADD3, NPR3, SCAMP1, CCR7, EPS8, RUBCNL,
LUC7L3, MYB, LYZ, ANXA6, LOXL1, PRKCA, ALDH2, TNFAIP8, CA12, TSPAN13, AGRN, SPC25, NELL2, IGFBP1, PSD3, PLCH1, MED14, PPM1H, FABP1, PRKAR1A, RAB11A, SCD5, DKK1, VPS28, SPIB,
PUM2, NFE2, HAL, TMEM14A, IRAG2, RMI1, CACNA1D, UGGT2, RPAP3, APLP2, SIRPG, TAF2, PIGB, TM2D3, TRPC1, SMC2, UBE2D2, LARS1, DDAH2, LPIN2, POLG2, MS4A1, TOB1, FKTN, KCTD3,
TBC1D9, HMGB2, HAS2, PAX5, PARPBP, ZNF185, CRNKL1, CAPN6, CKAP2, ROCK1, TIA1, DSCC1, ARFGEF1, NREP, ANK3, ANO1, LGALS4, TIMELESS, LRP4, ZMYM3, RPA1, TOP2A, GNA14, COL1A1, EEIG1

Link: https://ncbi.nlm.nih.gov/gene/9451
